Organism: Homo sapiens
Source: Harmonizome dataset PerturbAtlas Signatures of Differentially Expressed Genes for Gene Perturbations
Set type: gene perturbation
Association: gene-gene perturbation associations by differential expression of gene A following perturbation of gene B
Measurement: gene expression by RNA-seq

Increased expression (100):
WDR72 ZFP36L2 KRT8 IGF2 WDR41 ASMTL ZNF224 PSMF1 DENND1A MAPK10 CCNYL1 C12orf43 TMEM258 CXCR5 TMEM184A COBLL1 OR2I1 PDK2 ENO3 TMEM120B MRNIP SPTB PDAP1 ASH2L UQCC2
GPR137 MMEL1 RHOF SH3PXD2A FBXO44 CTSA CFAP73 GARIN5A ZFAND1 EME1 MMACHC CD99 SLC25A45 CYB5R2 ZNF593OS MMP24OS ANKRD37 TP53I11 YIPF2 ARG2 GRIN1 SPC24 DPYSL3 DDTL DCAF6
NCAPH2 MNMIP1 ADAMTS18 C1orf54 SREBF1 SMPD4 BRME1 MXD3 NKX6-2 UBXN11 LOC122455342 NR2F1 SLC47A2 STUB1 FBXL6 ZNF135 SLC19A1 RABGEF1 EPHA1 ISYNA1 SLC47A1 EME2 LYPD1 ACAP3 BEST1
NPRL3 TSPO PRSS23 SNX32 TMEM80 BIRC6 PRR19 MFSD11 CENPT EMC10 MMP24 CIITA MED12L SYCP3 NOP16 C11ORF48 ALDH6A1 EDF1 ZNF517 BLCAP SNX22 ARHGAP45 ADRM1 HSD17B1 SPARC

Decreased expression (100):
- GLS (glutaminase)
- TCFL5 (transcription factor like 5)
- CLDN22 (claudin 22)
- NRAP (nebulin related anchoring protein)
- NCAPD3 (non-SMC condensin II complex subunit D3)
- SPATA1 (spermatogenesis associated 1)
- CERKL (CERK like autophagy regulator)
- VPS37A (VPS37A subunit of ESCRT-I)
- CNNM2 (cyclin and CBS domain divalent metal cation transport mediator 2)
- PDE6B (phosphodiesterase 6B)
- RGL4 (ral guanine nucleotide dissociation stimulator like 4)
- PIGL (phosphatidylinositol glycan anchor biosynthesis class L)
- TSPEAR (thrombospondin type laminin G domain and EAR repeats)
- GYG1 (glycogenin 1)
- TSTD2 (thiosulfate sulfurtransferase like domain containing 2)
- IQCK (IQ motif containing K)
- NPHS1 (NPHS1 adhesion molecule, nephrin)
- HOXB3 (homeobox B3)
- UBXN6 (UBX domain protein 6)
- BAG2 (BAG cochaperone 2)
- PDE3A (phosphodiesterase 3A)
- IL7 (interleukin 7)
- FRMD4A (FERM domain containing 4A)
- PSIP1 (PC4 and SRSF1 interacting protein 1)
- ACOT13 (acyl-CoA thioesterase 13)
- EPN2 (epsin 2)
- CCDC154 (coiled-coil domain containing 154)
- PDCD6 (programmed cell death 6)
- SARM1 (sterile alpha and TIR motif containing 1)
- ENG (endoglin)
- CCDC78 (coiled-coil domain containing 78)
- NKAPD1 (NKAP domain containing 1)
- PSMA3 (proteasome 20S subunit alpha 3)
- VIL1 (villin 1)
- IFNLR1 (interferon lambda receptor 1)
- ENTPD1 (ectonucleoside triphosphate diphosphohydrolase 1)
- NEFM (neurofilament medium chain)
- PKD2L2 (polycystin 2 like 2, transient receptor potential cation channel)
- APP (amyloid beta precursor protein)
- GCA (grancalcin)
- NECAB1 (N-terminal EF-hand calcium binding protein 1)
- STAG3 (STAG3 cohesin complex component)
- IL21R (interleukin 21 receptor)
- ZNF562 (zinc finger protein 562)
- ZSWIM8 (zinc finger SWIM-type containing 8)
- CACNA1D (calcium voltage-gated channel subunit alpha1 D)
- DCBLD2 (discoidin, CUB and LCCL domain containing 2)
- AKTIP (AKT interacting protein)
- MUC6 (mucin 6, oligomeric mucus/gel-forming (gene/pseudogene))
- SNED1 (sushi, nidogen and EGF like domains 1)
- COPG2 (coat protein complex I subunit gamma 2)
- ARSG (arylsulfatase G)
- SH3BP5 (SH3 domain binding protein 5)
- C16orf54 (chromosome 16 open reading frame 54)
- KHSRP (KH-type splicing regulatory protein)
- NASP (nuclear autoantigenic sperm protein)
- SIAH1 (siah E3 ubiquitin protein ligase 1)
- FAM120B (family with sequence similarity 120 member B)
- APBB2 (amyloid beta precursor protein binding family B member 2)
- CIBAR1 (CBY1 interacting BAR domain containing 1)
- USP34 (ubiquitin specific peptidase 34)
- ZNF814 (zinc finger protein 814)
- CD37 (CD37 molecule)
- DDHD2 (DDHD domain containing 2)
- ABI2 (abl interactor 2)
- SOX11 (SRY-box transcription factor 11)
- PLCE1 (phospholipase C epsilon 1)
- MEIS1 (Meis homeobox 1)
- CCNH (cyclin H)
- ACAP1 (ArfGAP with coiled-coil, ankyrin repeat and PH domains 1)
- NSA2 (NSA2 ribosome biogenesis factor)
- DIMT1 (DIM1 rRNA methyltransferase and ribosome maturation factor)
- MTFR1 (mitochondrial fission regulator 1)
- ABR (ABR activator of RhoGEF and GTPase)
- COX20 (cytochrome c oxidase assembly factor COX20)
- DNAJC2 (DnaJ heat shock protein family (Hsp40) member C2)
- BSN (bassoon presynaptic cytomatrix protein)
- ZNF394 (zinc finger protein 394)
- NEDD4 (NEDD4 E3 ubiquitin protein ligase)
- CDH2 (cadherin 2)
- SPDYA (speedy/RINGO cell cycle regulator family member A)
- PHETA1 (PH domain containing endocytic trafficking adaptor 1)
- SLC3A1 (solute carrier family 3 member 1)
- LHX4 (LIM homeobox 4)
- YIF1A (Yip1 interacting factor homolog A, membrane trafficking protein)
- ZC3H14 (zinc finger CCCH-type containing 14)
- PTGR2 (prostaglandin reductase 2)
- SNAPC3 (small nuclear RNA activating complex polypeptide 3)
- ERMARD (ER membrane associated RNA degradation)
- PCDHA10 (protocadherin alpha 10)
- ATG14 (autophagy related 14)
- ZNF175 (zinc finger protein 175)
- SLC7A6OS (solute carrier family 7 member 6 opposite strand)
- SLC29A4 (solute carrier family 29 member 4)
- SLC31A2 (solute carrier family 31 member 2)
- CCDC39 (coiled-coil domain 39 molecular ruler complex subunit)
- LUC7L (LUC7 like)
- KLHL27 (kelch like family member 27)
- MESD (mesoderm development LRP chaperone)
- SLC15A3 (solute carrier family 15 member 3)

Gene set: Perturb_8787_KO_HNF6_SRP217514
KO perturbation targeting HNF6 in HUES8 cell line (Study accession: SRP217514) (PerturbAtlas)
